Organism: Homo sapiens
Source: Harmonizome dataset CMAP Signatures of Differentially Expressed Genes for Small Molecules
Set type: small molecule perturbation
Association: gene-small molecule associations by differential expression of gene following small molecule perturbation
Measurement: gene expression by microarray

Increased expression (100):
CRISPLD2, PIP5K1A, AVPI1, OASL, UAP1L1, TJP3, DUSP1, NR4A1, SERPINI1, JUNB, SH3GL3, KCNS3, SLC30A1, ZNF79, GLS, NPC1, AGTR1, CDC42EP3, TUBB2B, NRXN3, RAB11FIP1, ABHD2, ST3GAL5, PTPN1, EPHB2,
BMAL1, CCNA1, INSIG1, TRIM9, EPHB3, CDKN1A, STOM, CCN1, STC1, SYNE3, MLLT3, RNF24, ADGRB2, GUCY1B1, STON1, GTF2B, CDKN2D, PCDH9, SAT1, H1-10, PPL, AKAP13, NR4A2, DNAJC12, STK4,
BAIAP2, ABTB2, ELF3, PPP3R1, KIF13B, PDE4DIP, TXNIP, RPS6KA2, EFNB2, ARG2, MMP1, GMPR, LPIN1, RGS4, AQP3, NEDD9, ANGPTL4, CREB3L1, SYT1, RGL1, CITED2, FYN, MAX, BAMBI, DDIT4,
RWDD2A, CCN2, CPM, HOXA1, CCSER2, TUFT1, ASMTL, GABARAPL1, DENND3, SYT11, FABP4, CTH, ZFP36, KIF5C, MLF1, KCNJ2, CORO1A, HMOX1, NEAT1, BIRC3, NEU1, DNAJB1, EPPK1, GCDH, DUSP10

Decreased expression (100):
ITPKB ZC3H4 BCAR3 SLC4A3 LIF LPAR1 DUSP4 KEAP1 NMI SERPINH1 PARP12 TGFBRAP1 CUL1 FJX1 C1orf216 HOXA10 HIRIP3 CTCF BANP PLPP3 EGF FADD ZNF134 TCERG1 ZBED1
FST CASD1 MEPCE PXDC1 BRD1 MTRF1 AKAP8 VEGFC XBP1 GPR87 ARSJ COIL S100A4 ZNF787 GBX2 WARS2 ZBTB38 STBD1 SMAGP RPAP1 RIN2 MCRS1 GPRC5C CAND2 SLC37A1
ZNF16 SLC35F2 CLCF1 FOSL1 MSL1 TGIF1 PLAU SLTM RBM23 KCTD15 SETD1B ZNF239 LUC7L2 MACROH2A2 TGFB1I1 EOGT HAS2 CBR3 ZNF165 TRIB3 ADNP UNKL AP5S1 FOXA1 INHBB
TMEM268 PTPN9 NRIP1 IRS1 GIN1 TCEAL1 WDR6 LRIF1 NFIC E2F8 LMNB1 CTDSP1 SRSF4 MMACHC SLC2A10 SH2D4A URGCP TLCD3A TRIM13 SCAF8 ACTR8 HMGA2 USP21 SETMAR MLPH

Gene set: trichostatin A-6546
